# RPS3 (DataSet_04_018)

Organism: Homo sapiens
Source: KnockTF
Method: differential expression after knockdown or knockout of a transcription factor or cofactor; direction is not given

Most changed genes, in the source's order (500):
MAGED4, FNTB, GRM7, MAGED4B, CALD1, TXNDC2, KIF5C, TMEM105, CPLX3, APOC3, TBC1D30, WDR88, MMEL1, IGFL2, NCF1C, IL33R, BST1, CELA2B, USHBP1, CCL26, COL27A1, DPEP1, MYL7, NSUN7, DIP2C,
JAM2, CFAP161, TMEM63C, DRD2, DNAH7, TCF24, FLT1, RASD1, TNS4, GNAL, LINC02908, DOCK5, RNF112, KIF26B, ZNF474, FMN1, YBX2, RPS3, LRFN3, GLS2, TNFRSF11A, FAM9C, C3AR1, CCL2, ACSM2B,
IL7R, SYCP3, EGFL6, PRR9, TG, MS4A6A, CDYL2, JSRP1, TSHZ2, GPC3, NPR1, MS4A3, CD2, CH25H, PLXDC1, PDE11A, NINL, CHRNA10, LIN28A, SEMA6A, SYNPO2L, PMFBP1, DNAH17, MOGAT3, TBC1D26,
CD79A, ENTHD1, CYP4F2, SLC16A10, ZNF541, DUOXA2, TMPRSS9, COL5A2, CLDND2, AQP10, DNAJC28, CPZ, ACP5, HPCA, CELA2A, LRRC25, C9orf57, KRT79, IL21R, H2BW2, UCP3, MT1H, ARHGEF10L, RNF125, PROX1,
NKD1, CLEC18A, SLC17A8, FER1L4, CCDC13, MAGIX, ERN2, DAGLA, CSPG4, MAJIN, GDPD4, PRF1, EGFL7, SPON2, CHN1, IMPG2, CRISPLD2, PCDHGB7, KRCC1, ENTPD2, TCN1, CPNE9, PPP2R2C, IRS1, LIAT1,
AGAP2, MS4A2, MMRN2, SAMD9, FAM151B, MGLL, PURG, RUNX3, CRISP3, PDZK1, DISP2, ADAMTS10, UBTD2, BIN2, PHLDA1, F8, TTC22, ATP8B1, ATP4A, NRN1, PYY, IL17RD, ZNF22-AS1, SAMD14, MYO1H,
GOLT1A, TRAM1L1, DNAH2, ZNF763, TMPRSS11F, CLEC4C, MT1X, CD3D, KISS1R, PRKD1, LY6G6D, TSNAXIP1, A2M, KCNN2, XIRP1, CFAP95, COL1A2, UBE2C, MESP2, C4BPB, REN, FITM1, ADAP1, GARIN1B, SPATA21,
TSPAN5, GALNTL5, FNDC11, CCNJL, NR5A1, SCN5A, ZNF385D, TLR1, CRIP3, DRC3, OR2C3, POLR3C, TTLL11, MUC4, RAB17, TSPAN8, DISP1, ZNF829, MAPT, LCA5L, SYNPO, TDRD6, COLQ, HOMER2, BICDL1,
RTKN2, NEU4, OLAH, PTPRN, OR52A1, B3GALT6, COL15A1, PRSS8, INPP1, LAMA2, C6orf52, TNIP3, CNGB1, CPB2, IGSF21, CCL25, CKMT2, CNTNAP4, TRPC2, ZDHHC14, ENKUR, TMEM59L, CALCRL, CTSE, SLC4A1,
CMYA5, FPR3, OTOP2, ADAM32, ANG, ZNF37BP, DNAH6, CD207, SEMA3E, SELENOV, IER3, TMEM217, GABRR2, RYR2, TRAF1, FZD3, BICDL2, FGF21, MYT1, ABHD15, KLK1, RAPGEF4, CACNG7, SEC16B, LIF,
TRPM8, STC1, IL13, ITLN1, FCGR1BP, RNASE1, ZNF416, ETS1, PLAT, STS, PLCB1, VEPH1, USP43, ZCWPW2, GPR161, S100A2, APOC1, ISL1, AGT, STEAP2, SVOPL, TSSK6, CLCN1, RNASE4, SOX5,
C4B, MARCKS, GABRG3, RHOH, AIM2, ESR1, PIERCE1, PAK6, CACNA1B, TMEM171, IGFN1, VCX3B, CCNP, C10orf95, PDE3B, OR2AT4, FCGR2B, GBGT1, PADI4, BRCC3, FAM47E, CNR1, KCNAB3, ABCB1, NTSR1,
TPO, LRRC17, GSDMC, GRM8, FZD9, ZNF705D, MRPL1, CPA5, ASPHD2, HFE, BIN1, NTRK3, SH3D19, PSTPIP1, TTC23L, SAMD9L, ABCC13, PRDM11, HPGDS, SERPINC1, NRL, ARHGEF26, TDRG1, ANKRD33, PLPP2,
BMAL2, MST1, PAH, PKDCC, DHDH, SLC22A15, GPATCH4, PYCARD, SDK2, ZDHHC15, LHX3, PLPPR4, PPP4R4, AMOT, PATJ, TNS3, CHRNA1, SLC24A4, GATA6, GOLGA6A, DCST1, STOX1, SLC39A2, SERPINB8, LDB2,
SPDYE5, OR2A20P, NBEA, HSPB7, KLRC4, CYP4X1, THSD4, FAM78B, SULF2, MMP1, LPA, DCDC2B, OMP, SSTR3, ZNF75A, AP1M2, CALB1, CPXM1, CHI3L2, IL18R1, TUBA8, C22orf46P, SLIT2, MYH7B, FOXD4,
RPH3A, KASH5, ZNF583, FAABTP, GHRLOS, SYPL2, IL2RG, NTN5, RAB3A, LRGUK, ACTL8, AKAP19, PAGE3, VGF, FSTL5, HSH2D, APOB, CCDC191, AKR1B10, TMEFF1, AP4S1, PDE4C, S1PR1, ZNF658B, LILRA2,
CMTM7, ANGPTL4, CCDC33, SCN3B, CD300A, KRT13, UNC5B, MAGI2, OR2AG2, SLC31A2, TMEM45A, CACNA1F, SULT1C4, LGALS3BP, SNORA24, WAS, DYDC2, CELF2, ITGAM, LRRIQ3, E2F5, AIF1, ZNF239, AXL, EBI3,
CD101, RBMS1, BMP10, GABRB1, CELP, SCUBE2, EID3, ZNF786, PCSK9, EEF1AKMT1, RCAN1, TSC22D3, TTPAL, CD37, SERPINE1, RARRES2, PTGR1, DOC2A, DUSP15, EPHB6, ASS1, TRIM61, SPATA22, TRNP1, PPY,
H1-1, ATXN1, TGIF2LX, NRG2, CD14, SSH3, TEKTIP1, CDHR4, ZFP28, TM6SF2, ACACB, ZNF300, RAP1GAP2, SSPOP, RECK, UTP4, GLRX, TPRXL, HAVCR1, BSN, RPSAP9, FDXACB1, PPL, ZNF658, CDKL3,
ZC4H2, CENPBD1P, PLXNA2, TDO2, PHGDH, BCAM, ANPEP, SPANXB1, MYO3B, S1PR3, CGREF1, NKX3-2, TOE1, FADS6, ANTXR1, C1QTNF5, CSF3R, HYAL3, MYCT1, LARGE1, MYOF, LMAN1L, FAM171B, EPS8, XIRP2
